Gene list: BRD-K67870070_-666_MCF7_24.0_h_10.0_um
Species: Homo sapiens
Database: Harmonizome dataset LINCS L1000 CMAP Signatures of Differentially Expressed Genes for Small Molecules
Set type: small molecule perturbation
Association: gene-small molecule associations by differential expression of gene following small molecule perturbation
Measurement: gene expression by L1000 assay

Increased expression (93):
- ADM (adrenomedullin)
- GLRX (glutaredoxin)
- NPTX2 (neuronal pentraxin 2)
- CAPN2 (calpain 2)
- IGHM (immunoglobulin heavy constant mu)
- ID4 (inhibitor of DNA binding 4)
- FN1 (fibronectin 1)
- MT1X (metallothionein 1X)
- F13A1 (coagulation factor XIII A chain)
- PDE4DIP (phosphodiesterase 4D interacting protein)
- MAFF (MAF bZIP transcription factor F)
- SERPING1 (serpin family G member 1)
- SCD5 (stearoyl-CoA desaturase 5)
- SAT1 (spermidine/spermine N1-acetyltransferase 1)
- RGS16 (regulator of G protein signaling 16)
- RCBTB2 (RCC1 and BTB domain containing protein 2)
- FTH1 (ferritin heavy chain 1)
- SLC2A6 (solute carrier family 2 member 6)
- H2AC6 (H2A clustered histone 6)
- IGF2BP3 (insulin like growth factor 2 mRNA binding protein 3)
- HSPA6 (heat shock protein family A (Hsp70) member 6)
- TPM2 (tropomyosin 2)
- HMOX1 (heme oxygenase 1)
- CD163 (CD163 molecule)
- CHI3L1 (chitinase 3 like 1)
- ATF3 (activating transcription factor 3)
- ST18 (ST18 C2H2C-type zinc finger transcription factor)
- SPARC (secreted protein acidic and cysteine rich)
- NELL2 (neural EGFL like 2)
- EPAS1 (endothelial PAS domain protein 1)
- MT1F (metallothionein 1F)
- EFEMP1 (EGF-like fibulin extracellular matrix protein 1)
- SGK1 (serum/glucocorticoid regulated kinase 1)
- CD44 (CD44 molecule (IN blood group))
- GMPR (guanosine monophosphate reductase)
- COLEC12 (collectin subfamily member 12)
- MMP9 (matrix metallopeptidase 9)
- PLIN2 (perilipin 2)
- PDLIM3 (PDZ and LIM domain 3)
- IGFBP7 (insulin like growth factor binding protein 7)
- CCN1 (cellular communication network factor 1)
- ATRX (ATRX chromatin remodeler)
- 1060P11.3
- CD9 (CD9 molecule)
- GABRE (gamma-aminobutyric acid type A receptor subunit epsilon)
- FHL1 (four and a half LIM domains 1)
- CLC (Charcot-Leyden crystal galectin)
- ANXA1 (annexin A1)
- CCN2 (cellular communication network factor 2)
- CDKN1A (cyclin dependent kinase inhibitor 1A)
- LMO3 (LIM domain only 3)
- CSRP2 (cysteine and glycine rich protein 2)
- TIMP1 (TIMP metallopeptidase inhibitor 1)
- S100A8 (S100 calcium binding protein A8)
- CDC42EP3 (CDC42 effector protein 3)
- PRG2 (proteoglycan 2, pro eosinophil major basic protein)
- HSD17B6 (hydroxysteroid 17-beta dehydrogenase 6)
- MIR22HG (MIR22 host gene)
- H2BC21 (H2B clustered histone 21)
- MT1G (metallothionein 1G)
- SPON1 (spondin 1)
- MT1E (metallothionein 1E)
- CRIM1 (cysteine rich transmembrane BMP regulator 1)
- ADAM9 (ADAM metallopeptidase domain 9)
- LDLR (low density lipoprotein receptor)
- TMEM158 (transmembrane protein 158)
- SEPTIN10 (septin 10)
- TPM1 (tropomyosin 1)
- RND3 (Rho family GTPase 3)
- GADD45A (growth arrest and DNA damage inducible alpha)
- IER5 (immediate early response 5)
- MVP (major vault protein)
- GPR161 (G protein-coupled receptor 161)
- CD14 (CD14 molecule)
- TCF7L2 (transcription factor 7 like 2)
- H1-2 (H1.2 linker histone, cluster member)
- LOXL2 (lysyl oxidase like 2)
- FAM114A1 (family with sequence similarity 114 member A1)
- FOSL1 (FOS like 1, AP-1 transcription factor subunit)
- CPA3 (carboxypeptidase A3)
- S100A9 (S100 calcium binding protein A9)
- FGFR2 (fibroblast growth factor receptor 2)
- TMSB15A (thymosin beta 15A)
- TRIM2 (tripartite motif containing 2)
- RPS6KA2 (ribosomal protein S6 kinase A2)
- CUX2 (cut like homeobox 2)
- MT1M (metallothionein 1M)
- PCK1 (phosphoenolpyruvate carboxykinase 1)
- LGALS1 (galectin 1)
- LYPD1 (LY6/PLAUR domain containing 1)
- MSN (moesin)
- HOPX (HOP homeobox)
- SOX9 (SRY-box transcription factor 9)

Decreased expression (86):
AK4 AKR1B10 AKR1C3 AKR7A2 AKR7A3 ALDH1A1 ARL6IP1 ATP1B1 B3GNT1 BUB3 CCNA2 CCNF CDC25A CDC42 CDCA4 CDK1 CDK4 CDKN2C CENPA CHPT1 CLTC CPNE3 CRTAP CSE1L CXCL12
CYP1B1 DDX17 DLD DTL ERLIN1 ESR1 EVL FEN1 FXYD3 GATA3 HADH ICAM3 IGL KIF2C MELK MKI67 MUC1 MYCBP NAT1 NOLC1 NRIP1 NUP98 PCNA POLE3 PPIF
PRC1 PRKCD PRPF4 QDPR RAB5IF RFC2 RFC5 RNMT RPN2 SERBP1 SLC25A36 SLC7A1 SMAD2 SMC2 SPATS2L SPINT2 SRPRB SRSF11 SUV39H1 TESC TFF1 TFF3 TLCD3A TMED2 TOP2A
TPX2 TSPYL5 TUBB TYMS UBAP2 UBE2A UBE2C UCP2 UGCG XBP1 ZWINT
